TMEM200A
Homo sapiens, CM4AI KOLF21J CRISPRi Gene Perturbation Atlas, Harmonizome

Up-regulated genes (272):
ABCA8, ABHD15, ACOT12, ADCK5, ADIRF, ADRB2, AFF4, AIPL1, AJM1, AKR7L, ALDH3B2, ALX3, AMDHD2, AMY2A, ANGEL2, ANGPTL7, ANKRD31, APOA1, APOC4, ARSA, ATP1A4, ATP7A, BFSP2, BIN2, BMP2,
BMP8A, BTBD19, C10orf90, C11orf16, C11orf91, C1orf105, C8orf90, CARNS1, CATSPERH, CBR3, CBX7, CCDC134, CCDC158, CCDC177, CCDC186, CCDC34, CCN5, CCNA1, CD19, CD320, CD5, CD86, CD96, CDC20B, CDH15,
CFAP90, CFAP99, CHAC1, CHP2, CHRDL2, CHRNB3, CHRNB4, CHST5, CHTF8, CIMAP1D, CISH, CLIP4, CLK2, CLNK, CLTRN, CRB1, CREB3, CSNK2A2IP, CYLD, CYP2B6, CYP2C19, CYP2J2, DCAF12L2, DCT, DDTL,
DDX19A, DEFB105A, DIS3, DMBX1, DNAAF1, DNAAF8, DNMT3A, DOK7, DRC1, DRP2, DUSP8, DYRK4, EGFLAM, EIF3D, ELL2, ERFL, ERVV-2, FAM209B, FAM228A, FAM237B, FBXO39, FES, FGF16, FGL2, FKBPL,
FOXN3, GALNTL5, GCNT3, GHITM, GPC3, GPD1, GPR171, GPR50, GPX3, GSDMA, GSDMC, GTF2F1, H2AC8, HCRT, HRH1, HSPB7, ICAM5, IGFL2, IGSF22, IL1R1, IL22RA1, IL36R, IL4I1, IST1, JAKMIP1,
KCNN4, KCTD21, KISS1, KLHL32, KLK7, LAIR1, LAT, LOC124900192, LRRC26, LRRC53, LRRC58, LSM1, LSM10, LSP1, LY6K, MBD6, MCHR1, MCOLN1, MCTP2, MDM4, MICB, MMP12, MMP13, MMP28, MMP3,
MYF5, MYO1G, MYOF, NCBP1, NDST4, NELL1, NIPSNAP3B, NLRP7, NLRP8, NME8, NMUR2, NOXRED1, NPAS1, NPIPA5, NPIPB8, NPTX2, NRIP3, OIT3, OLIG1, OPLAH, OPTC, OR14A2, OR2L2, OR4M2, OR52E5,
OR52P1, OTOF, PACRG, PAX7, PCDHB13, PCSK1, PDE1B, PGA3, PHACTR3, PHOSPHO1, PLA2G10, PLA2G4D, PPFIA3, PPP1R7, PRCC, PRG2, PRLHR, PROP1, PRR29, PSORS1C1, PXT1, RAI2, RASSF10, RAX2, RCAN1,
RGS11, RHBDL1, RPA4, RPGRIP1, RRAD, RRP8, RTKN2, RUVBL2, RYK, SBK2, SCARA5, SEPTIN14, SERPINB3, SGMS1, SH2D7, SIX1, SLC22A14, SLC37A2, SLC5A7, SLX1B, SMIM17, SMIM35, SNAI2, SNPH, SPI1,
SPINK14, SPINK9, STAR, STON1, SYCE3, TACSTD2, TANC1, TBX20, TDRD5, TENT5D, TEX101, TEX52, TGFB2, THEMIS2, TMEM121, TMEM132D, TMEM45A, TMEM65, TMEM74B, TMEM86A, TMPRSS13, TNFRSF11B, TNFRSF19, TNFRSF6B, TRIM29,
TRIM7, TRIM74, TTBK1, TTC36, TTC9B, UBE2U, UPK3B, VANGL1, VEGFD, VPS37B, WDR5B, WDR87, WLS, XPNPEP2, ZEB2, ZNF114, ZNF354C, ZNF554, ZNF703, ZNF716, ZNF837, ZSCAN16
